Gene set: CPC019 HA1E 6H-BRD-K65904652-10.0
Species: Homo sapiens
Database: Enrichr library LINCS L1000 Chem Pert
Set type: genes differentially expressed after treatment with a drug or compound
Resource: https://clue.io/

Up-regulated or higher (39):
AARS1, AKAP13, ALDOB, ALPL, ANGPT2, ATP5PD, ATP6V0E1, C1orf35, CDC14B, CDH2, CEP135, CILP, COPS8, COPZ2, CPN2, CRAT, CREM, CTSE, CYP4F11, DEFB1, DOCK9, DPT, FAM149B1, FOXG1, FZR1,
GATA3, GOSR2, H2BC8, ILK, MNAT1, NCK2, NMT1, NOS3, OR7C1, PDIA3, PKLR, RAB11FIP2, RACK1, SNAP25

Down-regulated or lower (41):
TCP1, MBD3, IFT81, ATP6V0A2, PTBP2, HMGA2, PEX5, LAMA4, DHDDS, ZFAND5, LINC00472, UCP3, LILRB3, DENND5B, ZNF83, APOA1, EFHD1, APEH, BCKDK, DTNB, TOX4, ZNF33B, ZNF821, NPHS2, UBE3C,
RRP1B, DYNLL1, IQCH, LDLRAP1, AOX1, NRG1, FYN, ALDH18A1, ITGB5, HUNK, MOK, CCNB1, NPHS1, DMAC2, TEAD3, BCAR3
